CRCGN008_HEPG2_24H:J12
Homo sapiens, Harmonizome dataset Carcinogenome Chemical Perturbation Carcinogenicity Signatures

disodium 2-({4-[ethyl(3-sulfonatobenzyl)amino]phenyl}{4-[ethyl(3-sulfonatobenzyl)iminio]-2,5-cyclohexadien-1-ylidene}methyl)-5-hydroxybenzenesulfonate 0.63 um perturbation at 24 h in HEPG2 (Carcinogenome)

Set type: small molecule perturbation
Association: gene-small molecule perturbation associations by differential expression of gene following small molecule perturbation
Measurement: gene expression by L1000 assay

Increased expression (49):
NOTCH1, HERC6, CHMP6, BACE2, ABCC5, PPP1R13B, CIAO3, PNKP, LOC122526780, ARL4C, EGF, STIMATE, SIRT3, TIAM1, SFTPB, GPER1, WDR7, NCAPD3, ACP2, LCN2, GPATCH8, DCXR, ZNF589, GSTT2B, CCNF,
NPDC1, SYT17, SLC75A1, CORO1A, MAT2B, CHN1, B4GALT7, SMARCD2, ATP8B2, TBP, CHEK2, GTF3C1, FSD1, PLA2G2D, AP2S1, FPGS, IKZF1, ARID4B, TRIM68, DNAJC15, NTSR1, ANTKMT, PIH1D1, PCCA

Decreased expression (41):
- TIMM9 (translocase of inner mitochondrial membrane 9)
- ADI1 (acireductone dioxygenase 1)
- MRPS2 (mitochondrial ribosomal protein S2)
- SLC7A5 (solute carrier family 7 member 5)
- VAT1 (vesicle amine transport 1)
- PCNA (proliferating cell nuclear antigen)
- MAPK13 (mitogen-activated protein kinase 13)
- MAP7 (microtubule associated protein 7)
- CCNB1 (cyclin B1)
- OXA1L (OXA1L mitochondrial inner membrane insertase)
- RPS4Y1 (ribosomal protein S4 Y-linked 1)
- LRPAP1 (LDL receptor related protein associated protein 1)
- DDX3Y (DEAD-box helicase 3 Y-linked)
- DERA (deoxyribose-phosphate aldolase)
- FASTKD5 (FASTK mitochondrial RNA regulator 5)
- UPK3B (uroplakin 3B)
- PAEP (progestagen associated endometrial protein)
- RGS2 (regulator of G protein signaling 2)
- RBM34 (RNA binding motif protein 34)
- CXCL2 (C-X-C motif chemokine ligand 2)
- NRIP1 (nuclear receptor interacting protein 1)
- INPP5A (inositol polyphosphate-5-phosphatase A)
- HOMER3 (homer scaffold protein 3)
- TSLIG3A (tRNA splicing ligase complex subunit 3A)
- ITM2A (integral membrane protein 2A)
- RNF113A (ring finger protein 113A)
- GDPD5 (glycerophosphodiester phosphodiesterase domain containing 5)
- AZGP1 (alpha-2-glycoprotein 1, zinc-binding)
- ITGB1BP1 (integrin subunit beta 1 binding protein 1)
- KRT7 (keratin 7)
- FAT4 (FAT atypical cadherin 4)
- MAGEA8 (MAGE family member A8)
- MAPK6 (mitogen-activated protein kinase 6)
- ST6GALNAC2 (ST6 N-acetylgalactosaminide alpha-2,6-sialyltransferase 2)
- KRT10 (keratin 10)
- CSDC2 (cold shock domain containing C2)
- NCK2 (NCK adaptor protein 2)
- ADAMTSL3 (ADAMTS like 3)
- CTSF (cathepsin F)
- MRPL34 (mitochondrial ribosomal protein L34)
- DUSP10 (dual specificity phosphatase 10)
